# Tamoxifen GSE33366 mcf7:306

Organism: Homo sapiens
Source: Enrichr library MCF7 Perturbations from GEO
Set type: genes differentially expressed in MCF7 cells after a perturbation
Resource: http://www.ncbi.nlm.nih.gov/geo/

Up-regulated or higher (352):
ABCC3 ABCC4 ABCC5 ACKR3 ACP6 ACSL1 ADGRG1 ADIRF ADM AHR AKR1C1 AKR1C2 ALCAM ANKRD28 ANXA2 ANXA2P2 AOPEP AQP3 ARB2A ARHGEF28 ARRB1 ASB13 ASCL1 ASPH ATP2A3
ATP6V0E2 AZGP1 B9D2 BASP1 BBOF1 BCAS1 BCL2L1 BCL6 BHLHE41 BIK BMAL2 BMP7 BRINP2 CACFD1 CACNG4 CADPS2 CALML5 CAPN2 CASK CASQ2 CAST CBFA2T3 CCDC92 CCNA1 CCNO
CDH3 CEACAM5 CEACAM6 CEACAM7 CERK CFAP45 CHST1 CLGN CLMN CLSTN1 CNN2 COBL COCH COL4A5 COL5A1 COPZ2 CPE CRAT CREB3L2 CRIP2 CROT CTNNBIP1 CTSV CUEDC1 CXADR
CXCL14 CYB5R1 CYFIP2 DAAM1 DDR1 DHCR24 DHRS3 DIAPH2 DNAAF11 DNAI7 DPY19L1 DRAM1 DRC9 DTX4 DUSP10 DUSP4 ECH1 EDN1 EFHC1 EHD3 EHF ELAPOR1 ELF3 ELF5 EMP1
ENC1 EPAS1 EPHA4 ERBB4 EYA2 FAM114A1 FAM149A FAXDC2 FBP1 FGD6 FGF13 FHL2 FLNA FMO5 FOXJ1 GAA GALNT12 GALNT7 GAREM1 GNA14 GNMT GOLGA8A GOLM1 GP2 GPC4
GPNMB GPR87 GRB14 GRB7 GSAP GSN GSTA4 HACD2 HBA1 HBA2 HBB HBG1 HEY1 HIPK2 HLA-DRB1 HLA-DRB3 HMGCS2 HNRNPA1P33 HOMER2 HSD17B11 HTRA1 ID1 IER3 IGFBP5 IL1R1
INHBB IQSEC1 IRF9 ITGAV ITM2C KCNE4 KCNS3 KIAA0319L KIF13B KLF5 KLF7 KLHL2 KLK10 KLK11 KLK12 KLK13 KLK3 KRT13 KRT15 KRT23 KRT7 KRT81 LAMC1 LCN2 LGALS3BP
LGALS8 LIMCH1 LINC00869 LINC00963 LMO3 LOC650557 LPCAT1 LRIG1 LRP10 LRP2BP LXN LYPD1 MAD1L1 MAGED2 MALL MB MBOAT2 MDK MED23 MEIS1 MID1 MIPEP MPZL2 MSMB MUC1
MVP MXRA7 MYLK MYO1B NACC2 NAV2 NBEA NCOA4 NEK11 NET1 NIBAN1 NKX3-1 NME5 NOTCH2 NT5C2 NUAK1 NUDT4 NUDT9 NXN OLFML2A OLFML3 OPN3 ORAI3 ORM1 ORM2
OSBPL1A PALLD PARD3 PBX3 PCOTH PCSK1N PDZK1 PERP PHACTR2 PHKA1 PIAS3 PIK3R3 PIP PKIA PKIG PLCB4 PLPP1 PLPP2 PODXL PPL PPM1E PPP3CA PRKCH PRPS1 PRSS22
PSCA PTPN13 PTPRE PTPRG PXDN RAB26 RASGRP1 RBMS1 RBP1 RDX REEP1 RGCC RGL1 RIN2 RND3 RPS6KA5 S100A2 S100P SASH1 SCG5 SCGB2A1 SCMH1 SCNN1A SDC1 SEL1L3
SERHL SERHL2 SERPINA1 SERPINA6 SFTPA2 SGK1 SH2D4A SH3BGRL SH3BP4 SHFL SHROOM2 SLC12A2 SLC29A3 SLC35C1 SLC6A14 SMAD3 SMCO4 SMYD3 SORD SOX2 SPAG1 SPATS2L SPEF1 SPINK4 SPTBN2
ST3GAL5 STEAP1 SULF1 SYBU TBC1D16 TBC1D31 TBC1D4 TESMIN TFPI2 TGFBR2 TMEM123 TMEM135 TMEM231 TMEM62 TMPRSS11E TMPRSS4 TNFRSF21 TNFSF10 TNS3 TOP6BL TOX3 TP53TG1 TPPP3 TRAF5 TRAK1
TSGA10 TSKU TSNAXIP1 TSPAN1 TSPAN3 TUBA4B TXNDC5 UCP2 UGDH UGT2B15 UGT2B17 UGT2B28 UPK3B UROS VAV3 VEGFB VEZF1 VIPR1 VPS54 WIPI1 WWC3 YPEL5 ZBBX ZC2HC1C ZFP36L2
ZMAT4 ZMYND10

Down-regulated or lower (248):
ABCD3, ABCG2, ACSS3, ADAM2, ADIPOR2, AGTR1, AK4, ALDH3B2, AMFR, AMIGO2, ANKRD11, ANP32E, ANXA6, ANXA9, AP1AR, APOBEC3B, ARHGAP32, ARL4A, ARMC7, ASF1B, ASPM, ASS1, ATAD2, AUNIP, AURKB,
BAG3, BIRC5, BLM, BLVRB, BORA, C1GALT1, C21orf91, CA12, CALHM2, CAP2, CAPG, CCDC134, CCDC15, CCNA2, CCNB1, CCNB2, CCNE2, CDC20, CDC25B, CDC45, CDC6, CDC7, CDCA3, CDCA8, CDKN3,
CDR2, CENPS, CHEK1, CHEK2, CHN1, CLPB, CLSTN2, CPB1, CRABP1, CRLF3, CSTA, DARS2, DCAF16, DCPH1, DDAH1, DDB2, DEPDC1, DLC1, DLEU2, DLEU2L, DNMBP, DNMT3B, DSCAM, DTL, EIF1AXP1,
ELOVL2, ELOVL6, EPS15L1, ERCC6L, ESF1, ESPL1, ESR1, EXO1, FABP5P2, FANCG, FCMR, FGFR4, FHL1, FIRRM, FKBP4, FN1, FOS, FRRS1L, GALNT6, GEM, GINS1, GINS4, GPD2, GTSE1, H2BC11,
H2BC12, H2BC7, H2BC9, H3C10, HELLS, HJURP, HMMR, HSPA4L, HSPB8, IGF1R, IGFBP4, IGSF1, IRX5, ISG20, ISOC1, ITGB5, JAK2, JAM2, KIF14, KIF15, KIF18B, KIF20A, KIF2C, KIF4A, KITLG,
KYNU, LMNB1, LOC728965, LOC81691, MAD2L1, MCM10, MCUB, MED28, MEGF9, MGAT4A, MGLL, MGP, MMACHC, MOCOS, MREG, MSH2, MSH5, MSRB2, MTERF3, MTMR11, MYBL1, MYBL2, MYO6, MYOF, NAA15,
NBPF1, NCAPD3, NCAPG, NDUFAF4, NEMP1, NFIC, NFYA, NIT1, NMRK1, NMU, NPY1R, NPY5R, NRCAM, NUPR1, NUSAP1, NXPH3, OGFRL1, OIP5, ORC1, ORC6, P2RY2, P2RY6, PBK, PCP4, PDLIM3,
PEG10, PGCKA1, PGR, PIMREG, PLAC1, PMAIP1, POLD1, POLE2, PPIF, PPP1R10, PPP1R3C, PRC1, PRIM1, PRKAR2B, PRLR, PSMG1, PSRC1, PTTG1, RAB31, RAB8B, RAD51AP1, RAD54B, RFC3, RGS16, RLN2,
RMND1, RPRD1A, RSRC1, S100A7, SART3, SERPINA3, SGCG, SGK3, SLC1A1, SLC27A6, SLC39A6, SLC7A2, SMC3, SNX10, SOX3, SOX9, SPAG5, SPC25, SPCS3, SPDL1, SRBD1, SRR, TACC3, TAF5, TBCCD1,
TCAF1P1, TIAM1, TIPIN, TK1, TMPO, TMPRSS3, TMT1A, TNFRSF11B, TNNT1, TOE1, TOP2A, TPBG, TPD52L1, TROAP, TTK, TUBB6, UBE2C, UBE2O, UCK2, UNG, UTP20, ZNF26, ZNF654

Study: GSE33366
